Organism: Homo sapiens
Source: Harmonizome dataset CM4AI KOLF21J CRISPRi Gene Perturbation Atlas
Set type: gene perturbation
Association: gene-gene perturbation associations by differential expression of gene A following perturbation of gene B
Measurement: gene expression by RNA-seq

Increased expression (191):
BTNL8, ARL14EPL, NELL1, PIWIL3, HORMAD2, PCDHB11, WDFY4, SCEL, MS4A13, TMIGD1, TEX12, C2orf78, CABP4, MVD, TAS2R46, RORC, CSNK2A2IP, NTRK2, CD22, NIM1K, HPGDS, TFRC, PGC, SPIDR, CST11,
ADGRE1, PCDHA1, OR2A25, SELPLG, SLC22A10, CFHR4, CFHR1, GPR75, IGFL2, HMX3, ANAPC13, SCGB3A1, CRYGA, KIF25, C8orf74, CX3CR1, SPRR1B, ADH1A, TUBB1, DMRTC1B, KCNJ1, AFM, PGBDF, MBD3L3, CELF3,
PRSS41, IRF5, CCDC190, CRACDL, CCN5, GUCY1A1, HTD2, STING1, ELFN2, PTH1R, GSTT4, TENT5D, SPMIP1, LY6S, C3orf85, CIMIP3, SERTM2, MINDY4B, IHO1, TEX13D, LTB4R2, SPEM1, RPL39L, MIP, BHLHA9,
TLR8, TLR1, C1orf162, ULBP1, OR51B5, SPDYC, GKN2, RD3, TREX2, SAG, LY6K, IMPG1, DLK2, TAS1R3, STARD6, OR9H1, CRYAA, LY6G6C, C2CD4B, EMP1, TRIM50, SLC6A12, BPIFB1, KLF2, CTAGE4,
QNG1, DYNC2LI1, CXCR6, CPA3, ITGA8, SYNE3, KCNA6, CT55, ERICH3, IGFBP7, PCDHGA2, CATIP, SPATA9, LRRC24, SEC61A2, MB, SLC18A1, ETV3L, KCNA1, LY6G6D, GSC2, SOSTDC1, CTSC, NR5A1, DLX2,
CDH17, HTR1B, SLC17A8, ARL13A, CFP, GAGE10, FGF10, WFDC10A, DBH, ANKRD30B, SLC38A8, TGM3, FOXG1, LAMP3, TRPM5, CD86, CYP3A43, PRAP1, THEM5, PSD2, NPAS4, SPACA3, THEMIS, IL17REL, OR6J1,
TECTB, PRSS54, ALOX5AP, ST8SIA4, ADGRF4, SLITRK1, SLITRK6, METTL21C, TSKS, HSP90B1, CXCL3, PPP2R2B, CDS2, TDRD7, IGSF6, REP15, CELA2B, MAPK8, CCSER2, TNNI3, AK5, PTGR2, GSPT1, KIF23, PI4K2B,
DCAF5, CKAP2, TMEM132B, TMEM185B, SERINC5, MRPL38, CDC37, TM2D1, CLINT1, TDP2, MICU2, RABL2A, XRN2, CYP1B1, STXBP3, CPD

Decreased expression (94):
CER1 CMPK2 NGEF ASIP NPIPB7 H2AZ2 SEC24D CORT COL12A1 MOGAT3 GDPD1 ALX1 C1orf146 DAND5 OR2A14 TBC1D3L EPN3 PTCRA A1CF ASGR1 IL1R1 PRSS36 SCIN ZKSCAN5 PGAP3
NGB MYMK PTPN20 ZNF99 OGDHL UNC93A TENT5C SRL PLA2G5 PLCD4 ATP13A1 FOXA2 ULBP3 RSAD2 SLC14A1 ZNF541 GDNF DRICH1 PLET1 TMTC2 ADD1 CDHR1 GMFG ATG4A SGCE
SLC12A2 MRPS12 WDR43 PKLR FRMPD1 OGN KLHL13 ZNF593 PRELID1 CEBPB SNAP91 ACTR3C OSTC TRIM61 TBC1D24 P4HA2 TAB1 CKS2 EMC8 VLDLR CCDC141 ZFYVE26 BPNT1 MASP2 DDI2
HINT2 RAC2 YTHDF2 TAF5L ZNF711 CAD ZNF668 ZNF24 CUBN POMZP3 TRIM44 TUBG1 MFAP1 MRPL35 GPER1 ASXL2 ALOX12B DDIT4 DUSP5

Gene list: HIC1
hypermethylated in cancer 1. This gene functions as a growth regulatory and tumor repressor gene. Hypermethylation or deletion of the region of this gene have been associated with tumors and the contiguous-gene syndrome, Miller-Dieker syndrome. Alternative splicing of this gene results in multiple transcript variants. [provided by RefSeq, Sep 2010] (NCBI Entrez Gene Database, 3090)
